Organism: Homo sapiens
Source: Harmonizome dataset Carcinogenome Chemical Perturbation Carcinogenicity Signatures
Set type: small molecule perturbation
Association: gene-small molecule perturbation associations by differential expression of gene following small molecule perturbation
Measurement: gene expression by L1000 assay

Increased expression (12):
ANO10, DNAJB2, FRS2, EVL, BACE2, FZD7, VPS8, GRB10, SLC37A4, UBE4A, MYLK, XPNPEP1

Decreased expression (12):
CEBPZ, CD58, IARS2, PROM1, CHIC2, MAPKAPK5, GFPT1, DNAJB6, SOAT2, CCNH, ABCB6, ALDH1A1

Gene list: CRCGN015_HEPG2_48H:I21
thiotepa 10.99 um perturbation at 48 h in HEPG2 (Carcinogenome)
